Organism: Mus musculus
Source: Enrichr library Disease Perturbations from GEO
Set type: genes differentially expressed in disease samples or models against controls
Resource: http://www.ncbi.nlm.nih.gov/geo/

Up-regulated or higher (334):
1110014L15Rik, 1110015O18Rik, 1500009L16Rik, 1700001G11Rik, 1700018M17Rik, 1700084J12Rik, 1700086O06Rik, 1700106J12Rik, 1700128E19Rik, 2010320O07Rik, 2210419D22Rik, 2310005E17Rik, 2310067P03Rik, 2500004C02Rik, 2810404M03Rik, 2900075N08Rik, 2900076A07Rik, 3110009E18Rik, 3110045A19Rik, 3110047M12Rik, 3300002I08Rik, 4731417B20Rik, 4732468M13Rik, 4921509J17Rik, 4921517D16Rik,
4930434B07Rik, 4930455J16Rik, 4930456G14Rik, 4930500G05Rik, 4930518J20Rik, 4930558J18Rik, 4930570E03Rik, 4930579H20Rik, 4931403M11Rik, 4933402D24Rik, 4933417D19Rik, 4933426B08Rik, 5033415L01Rik, 5730412P04Rik, 6330415B21Rik, 6530401F13Rik, 6530411M01Rik, 6820445E23Rik, 8430434A19Rik, 9030409C19Rik, 9030425L15Rik, 9030425P06Rik, 9330184L24Rik, 9330198I05Rik, 9530003O04Rik,
9530086O07Rik, A030003K21Rik, A130033P14, A230057D06Rik, A530053G22Rik, A830029E22Rik, AA516738, AA517562, Abca6, Abraxas2, Ackr3, Acoxl, Acsbg1, Adam12, Adam26a, Adamts7, AI120166, Ajuba, Aldh1a7, Ankrd37, Ankrd46, Arl6ip6, Armcx1, AU015230, AU016916,
AU022554, AU045094, Axdnd1, AY512938, B230213L16Rik, B830032F12, Bbs10, BC025446, BC030307, BC031361, Bcl2a1a, Bclaf3, Bex1, Brme1, C76669, C78516, C79798, C80154, C80278, C80889, C9orf72, Cacnb2, Catsper1, Catsperd, Cby2,
Ccdc174, Ccdc185, Ccdc87, Ccdc89, Ccr1l1, Cd207, Cd4, Cd55b, Cdh18, Cdh9, Celsr3, Cenpt, Cfap65, Chd6, Chst8, Clec4a3, Cma1, Cnpy1, Cnpy4, Coq7, Cpap, Cpeb1, Cripto, Crisp2, Csf2rb2,
Csl, Csta2, Ctsm, Cyct, Cyp2c54, Cyp4a12a, D030007L05Rik, D10ERTD584E, D130062J21Rik, D13Ertd150e, D15Ertd492e, D19Ertd79e, D430019H16Rik, D4Ertd58e, D4Ertd669e, D5Ertd566e, D630024D03Rik, D630033A02Rik, D6Mit97, D830039M14Rik, Dgki, Dio3os, Dtwd1, E030042N06Rik, E330020D12Rik,
Ear12, Eea1, Efcab9, Enkur, Epb41l4a, Epha4, Ephx4, Epor, Eppin, Etos1, Exoc3l4, F13b, Fam167b, Fam170a, Fam222a, Fbxw17, Fbxw4, Fgd5, Fstl3, Gabrr2, Gemin4, Glra2, Gm10266, Gm10796, Gm11346,
Gm13483, Gm13629, Gm16364, Gm19719, GM2485, Gm6225, GM9461, Gm9748, Gm9802, Gpr65, Gtse1, Gykl1, H2-Q7, Hdac6, Heph, Hhipl1, Hmgxb3, Hspb9, Htr4, Ift70a2, Igk, Il20rb, Ino80dos, Ints6l, Isl2,
Izumo4, Jhy, Kat8, Kcna5, Kcnc2, Kcnj2, Kcnq3, Khdc1a, Klhdc8b, Klra1, Krt27, Krt32, Krt33a, Krtap8-1, Leap2, Lgmn, Lmln, Lmx1a, LOC553090, Lrp1b, Lrp6, Lrrc2, Lrrc3b, Lrrc63, Ltb,
Lurap1, Mak16, Mapkapk5, Mbip, Mcemp1, Megf10, Mettl18, Mlana, Mrap, Mrgpra4, Ms4a18, Mturn, Mug1, Naaladl1, Naga, Nanp, Napsa, Nat3, Neurl3, Nkx3-2, Npy5r, Ntn3, Nudt10, Ocstamp, Or4e1,
Or4e5, Osbpl11, Otx1, Oxct2a, Pacs2, Paqr4, Pbdc1, Pbsn, Pcdhgc4, Pde6b, Pgam5, Phxr2, Pik3r3, Plekhd1, Rbp7, Ppil6, Ppp1r35, Ppp3r2, Prss30, Qrfpr, Qrich2, Rce1, Rhox6, Robo2, Rtn4r,
Rtn4rl2, Sdsl, Slc16a12, Slc23a3, Slc25a18, Slc34a1, Slc51b, Slc67a1, Smc1b, Smco2, Spdya, Speer4b, Stk31, Sult5a1, Tasl2, Tekt3, Tesk2, Tex264, Tfpi2, Tgoln2, Them6, Thnsl1, Tifa, Tlr1, Tmem182,
Tmem97, Tmprss11f, Tnmd, Tnnt3, Trav12n-2, Trim61, Trim63, Trpc6, Tspan15, Ttc8, Tubb3, Txndc2, Ube2u, Ubxn2a, Unc93b1, Usf3, Usp54, Vegfc, Vmn2r97, Vps16, Vrtn, Zfhx2os, Zfp11, Zfp229, Zfp41,
Zfp513, Zfp551, Zfp593os, Zfp626, Zfp661, Zfp954, Zfp974, Zfp985, Zranb3

Down-regulated or lower (266):
1810055G02Rik, 2010109K09Rik, Aspdh, Dhtkd1, Fpr2, Ogfod3, Cyp1a2, Serpina3a, Ces2b, Taf5, Pth2, Slc38a5, 1700025H01Rik, Vars1, Zc3h8, Lipo2, Batf3, 1700030J22Rik, Tbx21, Clec4d, Arrdc2, Snhg17, Ulbp1, D7Ertd526e, Cldn23,
Vwce, Ep300, Cdk20, Gxylt2, Dipk1b, Egflam, 2810433D01Rik, Il22, Xrcc1, Krtap7-1, Ubl3, AU040972, Zfp708, CYPT9, Uaca, Zfc3h1, Sox2, Nmur2, Dbr1, Zfp65, Sit1, Cd48, Vmn1r48, 1700100M05Rik, H6pd,
Sult3a1, Foxs1, Ccnl1, Nrn1, Tnc, D530037P16Rik, Aox3, P3h2, Hlcs, D930002L09Rik, Sirt1, Sil1, Rab20, Xpc, 4930515G13Rik, Piwil1, Fbxo34, Chsy1, Plxnd1, Ms4a19, Sectm1a, Igsf6, Cyp3a44, Suox, 1700020G03Rik,
4930553P18Rik, Mapkapk2, Gm5107, Tmem232, BC100530, Mlh1, Btbd6, H2-Eb1, Antxr2, Bcl2a1d, Gnl3, Adat2, 4922502N22Rik, Kcna3, Dancr, Inhbe, AA517864, 9230110K08Rik, D7Bwg0826e, Gm19648, C78128, Gon4l, Slitrk6, Fcgr3, Zc3h11d,
Ca5a, AU015536, 1700008O03Rik, Gm2682, Tlr2, D9Ertd26e, Casp4, Ces1c, Klhl9, AU022538, Lyzl1, Zfp324, BB166591, Cyp19a1, Mir1931, Tmem52b, Uox, LOC100503214, Six6, Lrrn3, Gm19696, Podxl2, Fcgr4, Slc24a3, Gm16794,
Mgat4c, Pard3bos1, Tekt1, Pabpc5, Meak7, Meikin, Chat, C78809, Tomm20l, Prss45, 4930532I03Rik, D3Ertd547e, Tafa1, Tecrl, A230056P14Rik, Rsph1, Prorp, Tk2, Cadm4, 4933406J10Rik, Prl7a2, D2Ertd48e, Sult1b1, AL023051, Hpn,
Shank1, 4930465M20Rik, Klhl40, Clnkos, C76614, Lyrm4, 1700016H13Rik, Aplf, Xirp1, D2Wsu107e, Lipf, 8430419K02Rik, Scn3b, Prph, Ube2d2b, Nemp2, Creb3l4, Ppp1r36, 4930552P12Rik, 4933424M12Rik, Fut1, Enpp5, BC038268, Creb3l3, Slc27a2,
Aptx, Stac2, 4930579P08Rik, Slamf8, Tssk2, Krt19, Prdm10, Odad4, D430030G11Rik, Akr1c18, Col5a2, Pacrgl, 4933440N22Rik, 5830468K08Rik, Lat, Spink8, Fcmr, Capza3, Shisa6, D18ERTD232E, 2210406H18Rik, Capn13, Gm17227, Ncln, Htra4,
Alox5ap, Tyw3, Ggt1, Rtf1, 8430422H06Rik, Serpina1b, 1810053B23Rik, Sft2d1, C130075A20Rik, Fam246a, Cdkn2b, Cndp1, D14Ertd16e, Slc35e2, Tmem101, AU024581, 1700013H16Rik, 4930444A19Rik, Aspg, Zan, Lactb, Ppp1r14c, Lrrk2, Gpat3, Tnfaip6,
GM19575, Dhx35, Rasl10b, BC065403, Xkr6, BC027072, Abr, Hbb-b2, Negr1, D5Ertd560e, Gprin2, Slc26a5, Zfp385a, Trhde, Lhx5, Musk, Alad, Gm4274, Cyb561, Gpx3, AI448984, D10Ertd638e, Sult1d1, Rbm3os, AU021745,
Pdzph1, Wdr5b, 4933431G14Rik, Prdm5, Slc17a7, Zfp532, Cplx3, D10Wsu159e, Cxcl10, Barx1, Swsap1, Ephb4, 4933427E11Rik, Slc52a3, Dmxl1, Ufl1

Gene list: pancreatic cancer DOID-1793 mouse GSE47811 sample 449
Study: GSE47811
